CPC004 HEPG2 6H-sb 218078-10.0
Homo sapiens, Enrichr library LINCS L1000 Chem Pert

Set type: genes differentially expressed after treatment with a drug or compound
Resource: https://clue.io/

Up-regulated or higher (86):
- ATP5PO (ATP synthase peripheral stalk subunit OSCP)
- IGHM (immunoglobulin heavy constant mu)
- CHMP1B (charged multivesicular body protein 1B)
- TMEM132A (transmembrane protein 132A)
- TM4SF1 (transmembrane 4 L six family member 1)
- EPOR (erythropoietin receptor)
- TBC1D1 (TBC1 domain family member 1)
- ATP6V0C (ATPase H+ transporting V0 subunit c)
- KCND3 (potassium voltage-gated channel subfamily D member 3)
- NOTCH2 (notch receptor 2)
- NOS2 (nitric oxide synthase 2)
- APMAP (adipocyte plasma membrane associated protein)
- ATXN2L (ataxin 2 like)
- PPFIBP2 (PPFIB scaffold protein 2)
- KIF18B (kinesin family member 18B)
- HAVCR1 (hepatitis A virus cellular receptor 1)
- TRIO (trio Rho guanine nucleotide exchange factor)
- NR0B2 (nuclear receptor subfamily 0 group B member 2)
- DRD2 (dopamine receptor D2)
- APOA1 (apolipoprotein A1)
- ENPP1 (ectonucleotide pyrophosphatase/phosphodiesterase 1)
- ITIH4 (inter-alpha-trypsin inhibitor heavy chain 4)
- PCMT1 (protein-L-isoaspartate (D-aspartate) O-methyltransferase)
- ADAMTS8 (ADAM metallopeptidase with thrombospondin type 1 motif 8)
- RPAIN (RPA interacting protein)
- NUBP2 (NUBP iron-sulfur cluster assembly factor 2, cytosolic)
- FBXO24 (F-box protein 24)
- BNIP3 (BCL2 interacting protein 3)
- HAB1
- KAT8 (lysine acetyltransferase 8)
- HNRNPA3 (heterogeneous nuclear ribonucleoprotein A3)
- PTMA (prothymosin alpha)
- IL22RA1 (interleukin 22 receptor subunit alpha 1)
- ACOT9 (acyl-CoA thioesterase 9)
- KIF22 (kinesin family member 22)
- TMEM230 (transmembrane protein 230)
- CYP51A1 (cytochrome P450 family 51 subfamily A member 1)
- DPT (dermatopontin)
- IDH3B (isocitrate dehydrogenase (NAD(+)) 3 non-catalytic subunit beta)
- DOCK6 (dedicator of cytokinesis 6)
- DIPK2B (divergent protein kinase domain 2B)
- ALG12 (ALG12 alpha-1,6-mannosyltransferase)
- CENPS (centromere protein S)
- ALDH3A2 (aldehyde dehydrogenase 3 family member A2)
- AGER (advanced glycosylation end-product specific receptor)
- PATJ (PATJ crumbs cell polarity complex component)
- DIRAS2 (DIRAS family GTPase 2)
- ALDH1A3 (aldehyde dehydrogenase 1 family member A3)
- BBIP1 (BBSome interacting protein 1)
- RETSAT (retinol saturase)
- DNPEP (aspartyl aminopeptidase)
- E2F1 (E2F transcription factor 1)
- ANAPC5 (anaphase promoting complex subunit 5)
- CD33 (CD33 molecule)
- ITCH (itchy E3 ubiquitin protein ligase)
- NR3C2 (nuclear receptor subfamily 3 group C member 2)
- DCAF6 (DDB1 and CUL4 associated factor 6)
- EPS15 (epidermal growth factor receptor pathway substrate 15)
- ZNHIT3 (zinc finger HIT-type containing 3)
- CHCHD7 (coiled-coil-helix-coiled-coil-helix domain containing 7)
- TCF12 (transcription factor 12)
- ARID1A (AT-rich interaction domain 1A)
- DTX2 (deltex E3 ubiquitin ligase 2)
- DTNA (dystrobrevin alpha)
- CLCNKB (chloride voltage-gated channel Kb)
- CDC14B (cell division cycle 14B)
- DLGAP1 (DLG associated protein 1)
- QARS
- ZNF787 (zinc finger protein 787)
- LMAN1 (lectin, mannose binding 1)
- TNPO2 (transportin 2)
- CCT8 (chaperonin containing TCP1 subunit 8)
- SEC63 (SEC63 protein translocation regulator)
- AHCYL2 (adenosylhomocysteinase like 2)
- HACL2 (2-hydroxyacyl-CoA lyase 2)
- CNOT7 (CCR4-NOT transcription complex subunit 7)
- ADRA2A (adrenoceptor alpha 2A)
- XPNPEP2 (X-prolyl aminopeptidase 2)
- HLA-DRA (major histocompatibility complex, class II, DR alpha)
- CTBP2 (C-terminal binding protein 2)
- CALD1 (caldesmon 1)
- BAHCC1 (BAH domain and coiled-coil containing 1)
- NR0B1 (nuclear receptor subfamily 0 group B member 1)
- PDLIM4 (PDZ and LIM domain 4)
- GTPBP3 (GTP binding protein 3, mitochondrial)
- TCF3 (transcription factor 3)

Down-regulated or lower (90):
BCAT2 DIAPH1 ZNF862 ATP6V1D CCZ1 CLBA1 APOC4 PLXNA1 AP3S2 SLC22A1 ASGR2 BRCA2 NUP93 COPZ2 EP300 MELK DMP1 CCT8L2 ICAM3 PLOD2 HFE ASH1L CDH4 TLCD3A ANGPTL2
ANKRD12 DHRS2 HHEX PRSS23 ZNF586 HPRT1 CACNB1 FAM13A CHD7 KLHL21 SMG7-AS1 CHIC2 CRYZ GP2 IGHM GFAP CYP4B1 CDK1 INPP1 STAT5B GPR31 CIAO3 BNC2 ZMIZ1 DSG2
CTSS EIF4A1 PSMC6 HSPH1 PRDX6 CLEC11A EED SSTR3 KRT10 CD81 IQGAP1 DNAJC4 APEH C12orf43 ATP8B4 ESRRA ASCL1 DPYD HNRNPH2 APPBP2 HADHA AKR1C1 OGFOD2 KSR1 CEP131
GTF2E2 EML3 RAB3GAP1 ABR GNG5 CYLD APLNR FKBP4 PPIG ADAMTS2 BSPRY ASPHD1 CHI3L1 CAPNS1 GNG11
